Gene set: CRCGN017_MCF10A.TP53.M_24H:A11
Species: Homo sapiens
Database: Harmonizome dataset Carcinogenome Chemical Perturbation Carcinogenicity Signatures
Description: 2,3',4,4'-tetrachloro-1,1'-biphenyl 34.0 um perturbation at 24 h in MCF10A.TP53.M (Carcinogenome)
Set type: small molecule perturbation
Association: gene-small molecule perturbation associations by differential expression of gene following small molecule perturbation
Measurement: gene expression by L1000 assay

Increased expression (9):
KDM5D, INPP4B, FZD1, EIF1AY, ABL1, DDX3Y, BZW2, CENPE, HBA1

Decreased expression (5):
- CCNB1 (cyclin B1)
- CHMP4B (charged multivesicular body protein 4B)
- PPP2R5E (protein phosphatase 2 regulatory subunit B'epsilon)
- G3BP1 (G3BP stress granule assembly factor 1)
- SMC1A (structural maintenance of chromosomes 1A)
